Organism: Rattus norvegicus
Source: Enrichr library DrugMatrix
Set type: genes differentially expressed in rat or human cells and tissues after a compound
Resource: https://ntp.niehs.nih.gov/drugmatrix/

Up-regulated or higher (300):
A2m, Abcb11, Abcb6, Acaa1b, Acad8, Acadl, Acadm, Acadvl, Acox2, Acsl1, Acsl4, Acsm2, Actl6a, Adamts1, Adora3, Auh, Aif1, Aifm1, Akr7a3, Alad, Amacr, Ammecr1l, Anapc11, Anxa1, Ap2m1,
Apcs, Apoe, Arl1, Asxl1, Atg16l1, Atp1b1, Baat, Babam2, Baz1b, Bckdhb, Bola1, Bri3, Bsg, C2, C4bpa, C9, Calm2, Canx, Cavin3, Ccs, Cd302, Cd63, Cd99l2, Cdc42, Cdh1,
Cdo1, CES5, Cib1, Clk4, Clu, Cmbl, Cnppd1, Col18a1, Cops4, Coq3, Cox14, Cox18, Cox7a2l, Cpt1a, Ctsl, Cul3, Cyb5a, Cyp1a2, Cyp1b1, Cyp2a2, Cyp2c22, Cyp2c6, Cyp2e1, Cyp3a18, Cyp3a23-3a1,
Cyp51, Cyp7a1, Dapk1, Decr1, Dhrs1, Diaph1, Dnajc15, Uox, Dpp4, Dram2, Dusp7, Echdc2, Ehhadh, Eif2s1, Eif3g, Eif4a1, Eif5, Emc3, Enc1, Enpp2, Ephx1, Erlin1, Etf1, F10, F5,
Fabp7, Fads1, Fads2, Fam98a, Fcgrt, Fgf9, Fh, Flna, Gadd45a, Gc, Gck, Gdf15, Glyatl2, Gpm6a, Grpel1, Gsta2, Gstm1, Gstp1, Gstt3, Haao, Hadhb, Hao2, Hbs1l, Herpud1, Hexa,
HIAT1, Hmga2, Hmgcs1, Hnrnpm, Hprt1, Hsd17b2, HSD3B, Htra1, Inhbe, Itih3, Itih4, Itpa, Ivd, Jade1, Kat2b, Khk, Klf9, Klkb1, Laptm4b, LOC100125365, Map4k3, Mat1a, Mbl1, Mdh2, Mgat4b,
Mgmt, Mogs, Mrpl16, Mrpl17, Mrpl28, Mtarc2, Naxd, Naxe, Ndel1, Ndufa5, Ndufb11, Nipsnap1, Nlgn2, Nme1, Nptxr, Nr1h4, Nrbp2, Nupr1, Orm1, Osbpl9, Pah, Pbld1, Pck1, Pdia5, Pemt,
Perp, Pgcka1, Pgrmc1, Phb2, Pi4ka, Pigr, Pip4p1, Pitpnb, Pkdcc, Pld2, Plekhf1, Plpp3, Pnpt1, Ppcs, Ppm1a, Ppm1b, Prdx1, Prodh2, Psma2, Psma4, Psma6, Psmb3, Psmb7, Psmd2, Psme1,
Puf60, Pyroxd2, Rab11a, Rab17, Rarres2, Rbm10, Retreg1, Retsat, RGD1561181, RGD1564906, RGD1565889, Rheb, Rnf128, Rnf139, Rnls, Rpl10, Rpl12, Rpl39, Rpl6, Rps10, Rps3a, Rps6, Sar1b, Scp2, Sdc2,
Sec11a, Sec22b, Sec23b, Serp1, Serpina10, Serpina3n, Serpini2, Sf3b2, Slc10a1, Slc19a2, Slc22a1, Slc22a7, Slc27a2, Slc2a2, Slc37a4, Slc38a2, Slco2b1, Sod1, Sparc, Sparcl1, Spcs3, Spp2, Srsf11, St3gal6, Stat2,
Stat3, Stau1, Stbd1, Stt3b, Sult1b1, SULT1C1, Tcea3, Tcp1, Tff1, Timm13, Tle5, Tm4sf4, Tmed7, Tmed9, Tmem134, Tmem256, Tnfsf12, Top1, Tor1aip1, Trap1, Trappc6a, Tsku, Tspan12, Tubb4b, Txn1,
Uba2, Ube2b, Ube2g2, Ube2l6, Ubl3, Ufsp2, Ugdh, UGT1A6, Ugt2b15, Unc50, Unc5a, Use1, Usp18, Usp3, Vtn, Washc3, Wbp1l, Wdr11, Wfdc2, Wtap, Yrdc, Ywhag, Zfand6, Zfp189, Zfp354a

Down-regulated or lower (300):
Aadat Abhd14b Acads Acat1 Acly Acss2 Acta2 Acy1 Adh1c Adhfe1 Adtrp Agpat2 Agt Agxt2 Ahcy Akr1a1 Akr1c14 Alas2 Alb Aldh3a2 Amfr Anapc5 Ang Ankrd46 Aox1
Apoa1 Apoa2 Apoa5 Apoc1 Araf Arl6ip5 As3mt Atp5f1a Atp5f1c Atp5f1d Atp5mc1 Atp5mc2 Atp5mc3 Atp5mf Azgp1 Bach1 Bkgd C1qb C1s C3 C4bpb Ca3 Cbs Ccdc47 Ccdc80
Ccl22 Ccl6 Cela1 Ces1c Chdh Chpt1 Chst10 Churc1 Cideb Cisd1 Clp1 Clta Cops2 Cops9 Cox5a Cox7b Cpb2 Creg1 Csad Csrp1 Ctsh Cxcl12 Cycs Cyp2c11 Dcxr
Depp1 Dgat2 Dmgdh Dstn Ebp Eef1g Eef2 Ei24 Eif4e2 Enpp3 Ephx2 Esd Etfb Ethe1 Fam120a Fasn Fbxo9 Fetub Fgb Fmo3 Ftcd Fth1 G0s2 G6pc1 Gabarap
Gamt Gbe1 Gcgr Gjb1 Gk Glod5 Glrx3 Glul Gnpnat1 Grhpr Gsta3 Guk1 Hacd2 Hadh Hal Havcr1 Helz2 Hibadh Hmgb1 Hmgn1 Hmox1 Hp Hrg Hsd17b10 Hsd17b12
Hsd17b6 Hspa5 Hspa8 Hspe1 Ibsp Icam1 Id2 Id3 Ifngr1 Inmt Inpp5d Insig2 Isca2 Kank1 Kdelr2 Pnp Krcc1 Lamtor2 Lamtor4 Lcat Ldha Ldhal1 Lipc LOC120101643 LOC120102456
LOC685548 Ltap1 Ltbp4 Macroh2a1 Mag Man1a1 Manf Map2k5 Mdh1 Memo1 Mgst1 Mif Mpc1 Mpnd Mrfap1 Mrpl11 Mrpl18 Mrpl27 Mrps35 Msmo1 Msrb1 Mst1 Mtarc1 Myh9 Ndfip1
Ndufa3 Ndufb7 Ndufb8 Ndufs2 Ndufs6 Ndufv2 Ninj1 Nit2 Nop10 Nop9 Notch2 Nptn Nr1h3 Nrep Nsdhl Nubp1 Oaf Optn Os9 Osgin1 Otc P4hb Pabir1 Pacc1 Papss2
Park7 Pcbp1 Pdcd6ip Pdia3 Pecr Pgk1 Phlda3 Pnrc2 Pon1 Pon2 Popdc2 Ppif Ppp1r3c Prodh1 Prph Psmb4 Pts Pxmp2 Rab5if Rack1 Ran Rcl1 RGD1565157 Rida Rnase4
Rnaset2 Rpl10a Rpl23 Rpl29 Rpl32 Rpl35a Rps20 Rps7-ps20 Rps8 Rpsa Sc5d Sdhb Sdhd Selenbp1 Selenop Selenow Serpina3c Serpina3m Serpind1 Sert1 Shmt2 Slc25a10 Slc25a25 Slc25a30 Slc34a2
Slc38a3 Slc7a9 Slpi Smad5 Smim14 Smpd1 Snrnp25 Snw1 Sod2 Src Srd5a1 Stac3 Stap2 Stard10 Stmn1 Sts Sult1a1 Sult1e1 Sult2a1 Sumo3 Sypl1 Syvn1 Tacr1 Tfrc Tgoln2
Timm10 Timm8a1 Tmbim6 Tmem14c Tmem150a Tmem205 Tpt1 Tsc22d1 Tspan31 Tst Ttn Txndc12 Ufl1 Ugp2 Upb1 Uqcrh Usp38 Vdac3 Vkorc1 Wbp2 Ybx1 Ybx3 Zc3h15-ps3 Zfp36l1 Zfp638

Gene set: Nitrazepam-310 mg/kg in CMC-Rat-Liver-3d
